# DACTOLISIB

Organism: Homo sapiens
Source: PTMsigDB
Category: sites that change under a drug in P100 assays

Proteins with sites that go up (4):
- DCAF1 (DDB1 and CUL4 associated factor 1): S1000 up
- AHNAK (AHNAK nucleoprotein): S3426 up
- ALS2 (alsin Rho guanine nucleotide exchange factor ALS2): S483 up
- RPS6 (ribosomal protein S6): S235 up

Proteins with sites that go down (6):
- OCIAD1 (OCIA domain containing 1): S108 down
- ULK1 (unc-51 like autophagy activating kinase 1): S556 down
- MARK2 (microtubule affinity regulating kinase 2): T596 down
- RBM14 (RNA binding motif protein 14): S618 down
- PLEC (plectin): T4030 down
- KIF4A (kinesin family member 4A): S801 down
